BRD-A29901043_KIN001-127_HCC515_24_h_3.33_um
Homo sapiens, Harmonizome dataset LINCS L1000 CMAP Signatures of Differentially Expressed Genes for Small Molecules

Set type: small molecule perturbation
Association: gene-small molecule associations by differential expression of gene following small molecule perturbation
Measurement: gene expression by L1000 assay

Increased expression (31):
EHD3 LDLR SLC7A11 AGR2 PTGES H2BC12 MAPT CD55 DEFB1 KRT13 SLC1A1 NPEPL1 ZNF185 ANK3 NELL2 CD9 CPT1A TSPAN8 ABCC5 ALCAM CD93 LY75 PLAC8 LMO2 DUOX2
CLDN10 LTBP1 1060P11.3 PBX1 PLA2G4A SEL1L3

Decreased expression (33):
A2M CALML5 CBS CDC42 CNN3 COL1A2 COL3A1 CP DCT DNAJB6 EIF5 EIF5A FABP7 FXYD6 GABRP GINS1 H2AZ1 IFI27 IL1R2 KRT14 KRT23 NET1 PAGE4 PELI1 PHLDA1
PSRC1 RAD21 RND3 SERPINA1 SERPINA3 SNAI2 TYRP1 VEGFA
